Set: ARHGDIB KD human GSE8087 sample 661
Species: Homo sapiens
Database: Enrichr library Gene Perturbations from GEO
Study: GSE8087
Set type: genes differentially expressed after knockdown, knockout, mutation or overexpression of the named gene
Resource: http://www.ncbi.nlm.nih.gov/geo/

Up-regulated or higher (203):
ACTB, ADORA2B, AGR2, AHSA1, ANXA1, ANXA2, ANXA2P2, AP3S1, ARF4, ARHGEF2, ARPC5L, ASS1, ATP5F1E, ATP6V1F, ATXN2, AXL, BASP1, BCAT2, BEX3, BLOC1S5, CALM2, CALR, CALU, CAPG, CAPN2,
CCT5, CD44, CD99, CDC42SE1, CHAC1, CHCHD3, CKS1B, CLIC1, CLTC, COLGALT1, CPD, CSNK2B, CSTF2, CTDNEP1, CYB5R3, DDIT4, DENND10, DHRS3, DNAJB6, DNAJC15, DNTTIP2, DPYSL2, DUSP5, ECH1, EEF1A1,
EEF1G, EIF1, EIF3I, FAT1, FBXO46, FLII, FN1, FXYD5, GAPDH, GFPT2, GNB2, GNG5, GNS, GOT2, GPRC5C, GSDME, HEG1, HSPA5, HUWE1, HYOU1, IARS1, IFITM3, IFNGR1, IGFBP1, IGFBP3,
IGFBP4, ITGA3, ITGA6, KCNN4, KDM5C, LARP6, LDHA, LOC100505584, LOC100507328, LOC399491, MANF, MAPRE1, MCM3, MLPH, MMP14, MORF4L1, MPRIP, MRPL17, MT1HL1, MYC, MYDGF, MYH9, NACA4P, NAE1, NAP1L1,
NDUFA13, NET1, NHP2, NONO, NOP10, NOTCH2, NPTN, NRP1, PEA15, PFDN1, PHB2, PIP4K2A, PKD1P1, PLAT, PLAUR, PLEK2, PLXNA1, PMP22, PODXL, PPP1R11, PPP2R1A, PRSS2, PRSS23, PSMB4, PSMD14,
PTPRO, PTTG1IP, PXDN, RAB31, RANGRF, RHOF, RIC8A, RPL11, RPL13, RPL23A, RPL26, RPL27, RPL27A, RPL30, RPL32, RPL37A, RPL38, RPL4, RPL41, RPL5, RPL8, RPL9, RPLP1, RPP40, RPS11,
RPS13, RPS17, RPS18, RPS2, RPS20, RPS23, RPS24, RPS27, RPS27L, RPS29, RPS4X, RPS6KA3, RPSA, S100A10, S100A6, S100P, SDCBP, SEPTIN9, SET, SLC1A5, SLC25A37, SLC2A3, SLC38A2, SPRY2, SRPRB,
STK24, TCEA2, TFG, TGFBR2, TIMP1, TK2, TMED10, TMEM184B, TMSB10, TMSB4X, TNFRSF12A, TPBG, TPX2, TRAP1, TSC22D1, TUBA1B, TUBB, UQCRFS1, VAPA, VEGFA, WDR26, WDR6, XPOT, YARS1, YWHAE,
ZDHHC7, ZMYND11, ZNF706

Down-regulated or lower (397):
AARS1, ACADVL, ACTG1, ACTN1, ACTR10, ACTR3, ADSS2, AKAP12, ALDH9A1, ALDOA, AMZ2, APLP2, APOC1, ARF1, ARHGAP29, ARHGDIB, ARL6IP1, ARL6IP5, ARL8B, ARMCX6, ARPC5, ASNS, ASXL2, ATIC, ATP1A1,
ATP1B3, ATP5F1A, ATP5F1B, ATP5F1C, ATP5MF, ATP5MG, ATP5MJ, ATP5PB, ATP6AP2, ATP6V0D1, ATRAID, ATXN10, BAG6, BANF1, BBX, BCAP31, C1QBP, CANX, CAP1, CCN1, CCN2, CCNC, CCNH, CCNI, CCT2,
CCT7, CCT8, CDC123, CDK4, CEBPZ, CFAP20, CFL1, CHCHD2, CHMP2A, CHMP5, CKAP4, CLNS1A, CNIH1, COL4A2, COPB2, COPE, COX4I1, COX5A, COX6A1, COX8A, CRK, CSDE1, CST2, CST3, CST4,
CSTB, CTNNAL1, CUEDC2, CYC1, CYCS, DAD1, DAG1, DAP3, DDAH1, DDOST, DDX1, DEK, DHX15, DIABLO, DRAP1, DUSP6, DUT, DYNLRB1, DYNLT1, DYSF, EAPP, EEF1A1P9, EEF1B2, EEF1D, EIF3A,
EIF3CL, EIF3D, EIF3E, EIF3H, EIF3K, EIF4A1, EIF4A2, EIF6, EMC7, EPHA2, ERCC1, ERGIC3, ETFA, FAU, FBL, FIBP, FOLR1, FTH1, FTH1P5, FTL, G0S2, GANAB, GHITM, GLO1, GNG12,
GOLGA7, GPS2, GSTM3, GSTO1, GTF3A, H2AC19, H2BC12, H2BC12L, HADHB, HDAC2, HIF1A, HIGD1A, HINT1, HLA-A, HLA-B, HLA-C, HLA-E, HNRNPA1, HNRNPA1P10, HNRNPAB, HNRNPK, HNRNPUL1, HSD17B12, HSP90AA1, HSP90AB1,
HSP90B1, HSPA8, HSPA9, HSPD1, IARS2, IER3, IFITM2, IL1B, IMPDH2, ISCU, JTB, KARS1, KRT81, LAMA5, LAMTOR5, LAPTM4A, LARS1, LCP1, LDHB, LGALS1, LGALS3BP, LRPPRC, LSM7, LTA4H, MAGEA3,
MAGEA6, MAGED2, MAN2A1, MAP1LC3B, MCTS1, MFSD1, MIF, MIR1244-3, MRPL33, MSN, MT1E, MT1F, MT1G, MT1H, MT1X, MT2A, MTCH1, MXRA7, MYL12B, MYL6, NACA, NARS1, NBPF10, NBPF15, NDUFA10,
NDUFAB1, NDUFAF3, NDUFB1, NDUFB4, NDUFB5, NDUFB6, NEDD8, NFKBIA, NOMO2, NOP53, NOTCH2NLA, NPC2, NPM1, NT5E, NUCLEOLIN, OAZ1, ODC1, OLA1, OSBPL9, P4HB, PABPC1, PABPC3, PALM2AKAP2, PAPSS1, PCMTD2,
PDGFC, PDIA6, PFKP, PFN1, PGAM1, PKM, PLP2, PLS3, PLSCR3, PMAIP1, PMPCB, PNMA1, POLR2E, POLR2G, POLR2I, POMP, PPA1, PPP1CA, PPP1CC, PPP1R14B, PRDX1, PRDX4, PRDX6, PRR13, PSMA3,
PSMA4, PSMA5, PSMA6, PSMB1, PSMB6, PSMB7, PSMC1, PSMD10, PSMD4, PSMD6, PSMD8, PTGES3, PTMA, PTS, PTX3, RAB13, RACK1, RARS1, RBM39, RBM42, REXO2, RIOK2, RLIM, RNF187, RNF44,
RPF1, RPL10A, RPL12, RPL13A, RPL13AP6, RPL15, RPL17, RPL18, RPL18AP3, RPL19, RPL21, RPL23, RPL24, RPL28, RPL29, RPL3, RPL34, RPL35, RPL36, RPL36A, RPL36AL, RPL37, RPL39, RPL6, RPL7,
RPL7A, RPLP0, RPLP2, RPS12, RPS14, RPS14P3, RPS15, RPS15A, RPS19, RPS21, RPS25, RPS26, RPS27A, RPS28, RPS3, RPS5, RPS6, RPS7, RPS8, RTN4, RTRAF, SAP18, SARAF, SARS1, SAT1,
SCML2, SELENOF, SELENOT, SERINC1, SERINC3, SERPINE2, SETP4, SHMT2, SKP1, SLC20A1, SLC25A3, SLC25A5, SLC25A6, SLC38A1, SLC39A6, SLC50A1, SLC7A5, SLIRP, SMYD3, SNHG32, SNRPB, SNRPD2, SNRPD3, SNRPF, SNU13,
SOD1, SRP14, SSR2, STOML2, SUB1, SUPT16H, TAF7, TALDO1, TBCA, TFRC, TIMM8B, TIPARP, TKT, TMBIM6, TMEM126B, TMX1, TNFRSF1A, TNIP1, TOMM20, TOMM7, TPI1, TPRKB, TRIB3, TRMT112, TTC1,
TUFM, TXNIP, UBB, UBC, UBE2E1, UBE2N, UBE2S, UQCRB, UQCRC1, UQCRH, UQCRQ, VAT1, VDAC2, VIM, VPS26A, VPS28, XRCC5, XRCC6, YBX1, YWHAB, YWHAQ, ZNF146
